Organism: Mus musculus
Source: Enrichr library TF-LOF Expression from GEO
Set type: genes differentially expressed after knockdown, knockout, mutation or overexpression of the named gene
Resource: http://www.ncbi.nlm.nih.gov/geo/

Up-regulated or higher (260):
0610040A22Rik, 1453951_A_AT, 1700001G11Rik, 1700017G19Rik, 2200002D01Rik, 2700012I20Rik, 4930425O10Rik, 4930507D05Rik, 4933423N03Rik, 5530400K19Rik, 5730414N17Rik, 6330531I01Rik, A030003K21Rik, AA517841, AA589418, Aacs, Abcc3, Acsm2, Acvr1b, Adh7, Adnp2, Afg2b, Afg3l1, AI451250, AI593401,
Akt1, Ankmy2, Ankrd11, Ankrd17, Aox1, Aox3, Ap1s2, AU023042, AU041374, AW112010, AW121572, AW491018, Axin2, BB144718, BB160659, BB206107, BB229621, BB245904, BB341550, BB396098, BB652443, BB751223, Bbs10, BC030499, BE945748,
BE949141, BE979550, BE991251, Bet1l, BG068560, BG068561, BG069117, BG069305, BG070607, BG071979, BG076102, BG094502, Bhlha15, BM114929, BM119368, BM237609, BM238998, Bpnt1, Braf, Brd3, C78809, Camsap2, Cat, Cbfa2t2, Cbx5,
Ccdc54, Cd59a, Celf3, Ces1f, Ces1g, Ces2d-ps, Chrna3, Cox10, Coxfa4l2, Crppa, Cstf1, Ctxnd1, Cyp2d40, Cyp7b1, D3Ertd162e, D830036C21Rik, Dcph1, Dct, Ddc, Defb41, Defb9, Degs1l, Deptor, Disp2, Dlgap2,
Dnm3, Dolpp1, Dph2, Drd2, Dydc2, Dyrk1a, E130006N16RIK, E130014H10Rik, Ecrg4, Eef2k, Entpd5, Entpd7, Hlf, Ephx1, Ercc5, Etv1, Fam78b, Fbxl20, Fem1a, Foxe3, Foxn2, Frey1, Frs3os, Fth1, Gfm2,
Gga1, Gm13187, Gm13446, Gm19579, GM3501, Gm36856, Gm9744, Grb10, Grip1os1, Gsc2, Gsta3, Gstm1, Gstm2, Haghl, Hapln3, Haus2, Hdhd3, Heatr6, Hnf4g, Hnrnpab, Htatip2, Idh1, Il4ra, Ints1, Ivd,
Jakmip2, Jmjd7, Kdelr2, Kif17, Kremen1, Krt7, Lad1, Lrrc26, Magi3, Med14, Mical1, Mir100hg, Mllt6, Mlph, Mmp19, Mtus2, Mvd, Mycbp2, Myh14, N28178, Nap1l4, Ncam1, Ncaph, Neto2, Nova2,
Nox4, Nupr2, Oprk1, Or2ag2b, Or52z1, Orc4, Pacsin1, Palld, Pcdhb20, Pdilt, Peg12, Phactr2, Pigr, Plekhf2, Pparg, Ppip5k1, Ppp4r1l-ps, Prcc, Prps1l1, Pvt1, Rab4a, Rala, Ranbp2, Rbbp4, Rbm47,
Rcan2, Rmdn3, Rnf32, Rorc, Rpap1, Rpp14, S100a10, Septin10, Serpina1a, Sh3rf1, Skp2, Slc17a9, Slc23a1, Slc25a42, Slc35e3, Slc52a2, Slc7a14, Smco1, Snrnp40, Snx18, Snx29, Sord, Spata6, Spint2, Srsf3,
Stam2, Stxbp1, Tada2a, Tbc1d13, Tdrd3, Tfpi, Timd2, Tm7sf2, Tmem198b, Trim59, Trp53bp1, Tsku, Tspyl1, Ttr, Ubc, Ube2o, Ubxn11, Ugdh, Ugt1a1, Ugt2b1, Ugt2b35, Ugt2b5, Uncx, Vezt, Vps18,
Vps4b, Vtcn1, Yipf4, Zfp266, Zfp353-ps, Zfp385c, Zfp638, Zfp704, Zglp1, Zkscan5

Down-regulated or lower (105):
1428670_AT, 1444203_AT, 1700129O19Rik, 3021401N23Rik, 4833405L11Rik, 4930455H04Rik, 4930511J24Rik, 4933427I22Rik, 9030404E10Rik, 9130004C02Rik, 9330185C12Rik, AA189517, AA414992, Actrt2, Acvr1, Aldh1a3, Atp2b2, AV355474, Batf2, BB082567, BB200940, BB368905, BB472891, BB523104, BB634277,
Bcl2a1d, BE951172, BE989426, BG063355, BG065719, BG067054, BG068659, BG076089, BG093955, BM940493, BM942479, C330026N13Rik, C86942, Cers6, Chil3, Cldn34b2, Cpm, Crhr2, Crisp1, Csf2rb2, Cxcl17, D9Ertd115e, Ddias, Dmrtc1a, Elovl4,
F630007L15Rik, Fbxw10, Gdi1, Glra1, Gm11346, Gtf2a1l, Hoxc5, Ica1l, Il7r, Jade3, Kcne1, Kcnq4, Krtap19-1, Lhx1os, LOC100503966, Lrp2, Ly6g6c, Mark1, Mcm6, Meis3, Mllt3, Neurod4, Nr4a3, Nudt10, Osbpl3,
P2rx3, P2rx4, Pcyt1b, Pias4, Pip5kl1, Plppr1, Prm1, Rabif, Rad51c, Ramp3, Rbm44, Rbm45, Rnf2, Rnf225, Runx2, Serpinb5, Slc12a8, Slc16a4, Lat2, Sox4, Spp2, Srpk2, Sult1e1, Tbx21, Tmem87a,
Tspan33, Ttc34, Tub, Wrnip1, Zcchc18

Set: nfe2l2 18059474 liver lof mouse gpl1261 gds3406
Study: GDS3406
